Gene list: 28d CHplusDS-Na
Species: Rattus norvegicus
Database: Enrichr library TG GATES 2020
Set type: genes differentially expressed in rat or human cells and tissues after a compound
Resource: https://toxico.nibiohn.go.jp/english/

Genes (61):
Acsl3, Akr1c3l1, Aqp11, Atosa, Atp1b1, Ca7, Ccnd1, Cd74, Cpt1a, Crat, Crot, Csad, Cxcl9, Cyp1a2, Cyp4a1, Cyp51, Cyp8b1, Epha3, Gbgt1, GM13377, Gpnmb, Gulo, Hacl1, Hes6, Hfe,
Hsd17b7, Idi1, Ildr2, Impa2, KIS2, Klhl2, LOC102546784, Miox, Mpdz, Msmo1, Mylip, NAT8F6, Nsdhl, Nupr1, Otub2, P2ry2, Papss2, Pde4b, Pdp2, Pex11a, Phgdh, Pla1a, Pla2g12a, Plscr1, Pnpla3,
Prune2, Ptbp3, Rhoc, RT1-Da, Scn1b, Sigmar1, Slc6a6, St3gal1, Strbp, Tm7sf2, Yeats4
